CPC006 MCF7 6H-tyrphostin ag 1478-56.78
Homo sapiens, Enrichr library LINCS L1000 Chem Pert

Set type: genes differentially expressed after treatment with a drug or compound
Resource: https://clue.io/

Up-regulated or higher (79):
AKR1C2, ALG8, TLCD3A, HESX1, TAF1A, DNMT3L, IL22RA1, ERLIN1, GRID2, CAPN10, CCL25, PRCP, EIF3A, EPOR, PCK2, ACTN2, EFNB1, CORIN, RASGRF1, CLEC4A, HCRTR2, GREM2, PDLIM1, CCDC59, EPN2,
FAM13B, CHST5, ASRGL1, HDAC1, ODR4, DPM2, FSCN1, CD40, PRKAG2, RPA2, STUB1, ATP11B, FBXL12, DCAF10, C2CD5, ADCYAP1, C5, HS2ST1, CCND2, CFH, ADH5, CYP2J2, ACO2, CCR1, DCC,
GRIK1, SSBP2, P4HA2, CYP2E1, NPHP4, CCDC144A, ZNF132, AGFG2, HSD17B11, GDI2, VAPB, ALDH7A1, PLS1, RAD50, EHD2, ATP11A, ATP2A3, FRS2, GUF1, BUB1, TRIM13, DYNC2LI1, APBA1, SMNDC1, BRAP,
CARMIL1, EI24, ASPN, CBLL1

Down-regulated or lower (40):
FAM149A NUDT21 ATRX DNAJC1 WNT7A ADK TUBB6 HFE MPP3 ACRV1 EML3 HSPH1 AHNAK CDC16 CLCN7 BTD ACAD8 NRAS EED PUS7L CTTN HOXA11 BSPRY MAP2K7 CLDN18
KLHL21 ATP8B4 DTNB CST5 ASGR1 CADM4 CTNNA1 MELK FH GDPD5 SH3BP5 EPB41L1 CYLD CENPC LINC01565
